ETS2
Homo sapiens, Harmonizome dataset CM4AI KOLF21J CRISPRi Gene Perturbation Atlas

v-ets avian erythroblastosis virus E26 oncogene homolog 2. This gene encodes a transcription factor which regulates genes involved in development and apoptosis. The encoded protein is also a protooncogene and shown to be involved in regulation of telomerase. A pseudogene of this gene is located on the X chromosome. Alternative splicing results in multiple transcript variants. [provided by RefSeq, Jan 2012] (NCBI Entrez Gene Database, 2114)

Set type: gene perturbation
Association: gene-gene perturbation associations by differential expression of gene A following perturbation of gene B
Measurement: gene expression by RNA-seq

Increased expression (257):
AGT, CST11, ABCC9, SRMS, RASL10A, MAP3K7CL, ADGRE3, OR8A1, CABP4, CRB1, GLUD2, PON1, LAPTM5, PIGZ, OR6C3, MAGEB3, CCDC17, PTPRH, RHOXF2, PCDHA5, PCDHA7, RAB44, OR5H6, EFHB, USH1G,
FOXA2, OSGIN1, NOD2, PLEKHM2, SLC39A12, MYO16, TMC2, SP6, HIC1, GPAT2, IL18R1, SPAG8, CLCF1, SPDEF, SPINK13, WNT8B, AZGP1, CDKN2B, FFAR4, KCNJ8, FOLR3, ASB14, RFPL2, BIRC3, PTGFR,
NRROS, TDRD6, DSPP, LOC124901872, TCIM, GUCY1A1, GIPC3, USP7, ZAR1, PNLIPRP1, CXCL13, SIM1, ASB5, FOXC2, MYPN, PLAAT2, CALHM5, ZC3H11C, ZNF475, ADAMTSL4-AS2, CTXND1, SMIM35, IHO1, DNAAF6, H1-8,
SPDYE9, MPIG6B, SPATA46, ZNF440, OR52E5, GPR37L1, MS4A13, CCR9, FOXI2, PIWIL3, OR2L2, SLC9A2, OR2A12, GGACT, SIM2, SLC22A25, CATSPER1, PGA5, IL1R1, SELL, UGT2B4, HTR3B, KL, PRDM7, C4orf50,
SDR16C5, UGT2A1, ACE2, ROPN1, PTH, FCGR2B, HIGD1C, VTCN1, TP53AIP1, PCDHGB4, IL17REL, KCNK9, GAB4, CSF2RB, DNAH17, RAD51AP2, AQP9, NUTM1, WFDC9, STAB1, GNG8, CMPK2, BTNL8, DCAF8L2, NUTM2D,
C5AR1, MC5R, TBC1D21, FIGLA, TCF21, ZMYND15, RORC, HKDC1, SLC11A1, ZC3H11D, EPHA5, PIP, LY9, GPR61, RGS4, CDH20, TSPAN19, TEX29, ZPBP, VMO1, PRPH, ASTL, SRP54, CPA3, CPA2,
FZD1, APOC2, ENTPD3, C22orf42, IFNL4, PPP1R14D, ZCCHC12, NFKB1, OR52N1, GH1, SLX1B, OXER1, FXYD3, EPN3, FXYD4, GALNT9, KRTAP13-4, TGM3, CD34, TSSK1B, FGF10, SERPINC1, XCR1, GREM1, SLC38A11,
OR51A4, IFITM10, PADI1, CHRM4, DMRT1, ZNF534, DEFB134, CALR3, C8orf48, ABTB1, G0S2, BCAR1, ZNF717, ZNF814, SH3BP5, GNL1, RILPL1, CCDC141, TMEM25, C3AR1, EFNA1, TRMT61A, AKAP1, PRTG, MET,
SACS, OTOP2, GPRASP3, ELFN1, KCNA3, ANO7, EWSR1, AGA, ARL6IP1, RBP7, RMND5B, ORAI2, MAF1, PLEKHA6, MCPH1, COLGALT1, TDP1, MROH9, EIF3I, ANKRD36, CLVS1, DYRK1A, EBAG9, ALG14, MTCL1,
C5, PRKG2, ZNF169, PRAF2, PIEZO1, GPI, ADAM22, FMNL1, RIBC2, KCNG3, RORB, ZIC5, RAB6A, GUCD1, ZRSR2, CLK4, TMEM219, MCRIP1, MBP, STRN3, C1orf202, AMDHD1, LOC124904542, GPR20, WDR93,
USP9X, MADD, BRF1, NCAM2, DNAH8, C1orf53, ALDH18A1

Decreased expression (117):
- AMER2 (APC membrane recruitment protein 2)
- MR1 (major histocompatibility complex, class I-related)
- NAT16 (N-acetyltransferase 16 (putative))
- EDN1 (endothelin 1)
- ZNF541 (zinc finger protein 541)
- ZSCAN29 (zinc finger and SCAN domain containing 29)
- ZDHHC11B (zDHHC palmitoyltransferase 11B (putative))
- MEIKIN (meiotic kinetochore factor)
- THUMPD3 (THUMP domain 3 tRNA guanosine methyltransferase)
- PSME4 (proteasome activator subunit 4)
- COL7A1 (collagen type VII alpha 1 chain)
- TMEM151A (transmembrane protein 151A)
- FRS3 (fibroblast growth factor receptor substrate 3)
- CAV1 (caveolin 1)
- PLXDC2 (plexin domain containing 2)
- TMEM86A (transmembrane protein 86A)
- ZNF501 (zinc finger protein 501)
- PDE6A (phosphodiesterase 6A)
- LAMP3 (lysosome associated membrane protein 3)
- PRM1 (protamine 1)
- TMEM204 (transmembrane protein 204)
- ASCL3 (achaete-scute family bHLH transcription factor 3)
- ACSL3 (acyl-CoA synthetase long chain family member 3)
- MUC6 (mucin 6, oligomeric mucus/gel-forming (gene/pseudogene))
- RGP1 (RGP1 partner of RAB6A GEF complex)
- ALX1 (ALX homeobox 1)
- UNC93A (unc-93 homolog A)
- SEPTIN14 (septin 14)
- CRYGB (crystallin gamma B)
- CCDC177 (coiled-coil domain containing 177)
- ARHGAP15 (Rho GTPase activating protein 15)
- RPL17 (ribosomal protein L17)
- OR1F1 (olfactory receptor family 1 subfamily F member 1)
- FIBIN (fin bud initiation factor homolog)
- ENTPD2 (ectonucleoside triphosphate diphosphohydrolase 2)
- PCDHGA7 (protocadherin gamma subfamily A, 7)
- CD22 (CD22 molecule)
- PPP1R14C (protein phosphatase 1 regulatory inhibitor subunit 14C)
- IRF8 (interferon regulatory factor 8)
- FGR (FGR proto-oncogene, Src family tyrosine kinase)
- SCNN1D (sodium channel epithelial 1 subunit delta)
- NIT2 (nitrilase family member 2)
- CCDC81 (coiled-coil domain containing 81)
- DEGS2 (delta 4-desaturase, sphingolipid 2)
- FSTL3 (follistatin like 3)
- MRO (maestro)
- KLHL5 (kelch like family member 5)
- ACAT2 (acetyl-CoA acetyltransferase 2)
- ZNF431 (zinc finger protein 431)
- ADAM10 (ADAM metallopeptidase domain 10)
- FREM3 (FRAS1 related extracellular matrix 3)
- CD63 (CD63 molecule)
- LRRC27 (leucine rich repeat containing 27)
- NAIF1 (nuclear apoptosis inducing factor 1)
- MTCL3 (MTCL family member 3)
- KRABD2 (KRAB domain containing 2)
- NIP7 (nucleolar pre-rRNA processing protein NIP7)
- SEC24C (SEC24 homolog C, COPII component)
- GAREM2 (GRB2 associated regulator of MAPK1 subtype 2)
- ZNF567 (zinc finger protein 567)
- AJM1 (apical junction component 1 homolog)
- SERF1A (small EDRK-rich factor 1A)
- BCAN (brevican)
- ATR (ATR checkpoint kinase)
- GPC4 (glypican 4)
- CCDC138 (coiled-coil domain containing 138)
- DAPK1 (death associated protein kinase 1)
- RPS6KB2 (ribosomal protein S6 kinase B2)
- EID2B (EP300 interacting inhibitor of differentiation 2B)
- HILPDA (hypoxia inducible lipid droplet associated)
- MAP3K6 (mitogen-activated protein kinase kinase kinase 6)
- MOB1B (MOB kinase activator 1B)
- CAT (catalase)
- NME3 (NME/NM23 nucleoside diphosphate kinase 3)
- FRZB (frizzled related protein)
- ATP6V1E1 (ATPase H+ transporting V1 subunit E1)
- PROKR1 (prokineticin receptor 1)
- CXCL17 (C-X-C motif chemokine ligand 17)
- HDDC2 (HD domain containing 2)
- DUS1L (dihydrouridine synthase 1 like)
- TLCD1 (TLC domain containing 1)
- PTPRR (protein tyrosine phosphatase receptor type R)
- CYGB (cytoglobin)
- OLFM3 (olfactomedin 3)
- SLC34A2 (solute carrier family 34 member 2)
- TMEM248 (transmembrane protein 248)
- POMT1 (protein O-mannosyltransferase 1)
- ING1 (inhibitor of growth family member 1)
- UNC93B1 (unc-93B1 regulator of TLR signaling)
- TTBK2 (tau tubulin kinase 2)
- MAP2K7 (mitogen-activated protein kinase kinase 7)
- CORO1C (coronin 1C)
- SEC22B (SEC22 homolog B, vesicle trafficking protein)
- TEN1 (TEN1 subunit of CST complex)
- F10 (coagulation factor X)
- AP1S2 (adaptor related protein complex 1 subunit sigma 2)
- UHRF1 (ubiquitin like with PHD and ring finger domains 1)
- PARK7 (Parkinsonism associated deglycase)
- GLDC (glycine decarboxylase)
- ZBED1 (zinc finger BED-type containing 1)
- LARP4 (La ribonucleoprotein 4)
- LINC02560 (long independently transcribed non-coding RNA 2560)
- SPA17 (sperm autoantigenic protein 17)
- TOLLIP (toll interacting protein)
- ZC3H12A (zinc finger CCCH-type containing 12A)
- ITIH4 (inter-alpha-trypsin inhibitor heavy chain 4)
- AZU1 (azurocidin 1)
- CD200R1 (CD200 receptor 1)
- CRYGS (crystallin gamma S)
- SRRM3 (serine/arginine repetitive matrix 3)
- PQBP1 (polyglutamine binding protein 1)
- GPN1 (GPN-loop GTPase 1)
- MAP3K2 (mitogen-activated protein kinase kinase kinase 2)
- CACHD1 (cache domain containing 1)
- ZNF160 (zinc finger protein 160)
- WHRN (whirlin)
- SLC19A2 (solute carrier family 19 member 2)
